# Perturb_9690_KO_RNASEH2B_SRP355094

Organism: Homo sapiens
Source: Harmonizome dataset PerturbAtlas Signatures of Differentially Expressed Genes for Gene Perturbations
Set type: gene perturbation
Association: gene-gene perturbation associations by differential expression of gene A following perturbation of gene B
Measurement: gene expression by RNA-seq

KO perturbation targeting RNASEH2B in IPSC-derived neural progenitor cells cell line (Study accession: SRP355094) (PerturbAtlas)

Increased expression (100):
- ATP1A2 (ATPase Na+/K+ transporting subunit alpha 2)
- MPPED2 (metallophosphoesterase domain containing 2)
- STRA6 (signaling receptor and transporter of retinol STRA6)
- NMNAT2 (nicotinamide nucleotide adenylyltransferase 2)
- ZIC1 (Zic family zinc finger 1)
- TFAP2B (transcription factor AP-2 beta)
- ZIC5 (Zic family zinc finger 5)
- ZIC4 (Zic family zinc finger 4)
- CRISPLD2 (cysteine rich secretory protein LCCL domain containing 2)
- BTBD17 (BTB domain containing 17)
- EFCC1 (EF-hand and coiled-coil domain containing 1)
- FABP7 (fatty acid binding protein 7)
- ZNF93 (zinc finger protein 93)
- ACSS1 (acyl-CoA synthetase short chain family member 1)
- GRB14 (growth factor receptor bound protein 14)
- C11orf87 (chromosome 11 open reading frame 87)
- CYP24A1 (cytochrome P450 family 24 subfamily A member 1)
- SCN1A (sodium voltage-gated channel alpha subunit 1)
- WSCD1 (WSC domain sialate O sulfotransferase 1)
- DCLK1 (doublecortin like kinase 1)
- CYYR1 (cysteine and tyrosine rich 1)
- ENTREP2 (endosomal transmembrane epsin interactor 2)
- RNF43 (ring finger protein 43)
- SLIT1 (slit guidance ligand 1)
- CA3 (carbonic anhydrase 3)
- FOXF2 (forkhead box F2)
- ERG (ETS transcription factor ERG)
- MYBPC1 (myosin binding protein C1)
- GSG1L (GSG1 like)
- IGDCC3 (immunoglobulin superfamily DCC subclass member 3)
- EGFL6 (EGF like domain multiple 6)
- NWD2 (NACHT and WD repeat domain containing 2)
- NTRK3 (neurotrophic receptor tyrosine kinase 3)
- FREM2 (FRAS1 related extracellular matrix 2)
- TTYH1 (tweety family member 1)
- SLC7A8 (solute carrier family 7 member 8)
- NR2F1 (nuclear receptor subfamily 2 group F member 1)
- SLC30A8 (solute carrier family 30 member 8)
- DIRAS2 (DIRAS family GTPase 2)
- ZNF439 (zinc finger protein 439)
- CRB2 (crumbs cell polarity complex component 2)
- C7 (complement C7)
- RASSF2 (Ras association domain family member 2)
- PTCHD1 (patched domain containing 1)
- GDF10 (growth differentiation factor 10)
- GBX2 (gastrulation brain homeobox 2)
- HS3ST1 (heparan sulfate-glucosamine 3-sulfotransferase 1)
- SLC15A2 (solute carrier family 15 member 2)
- CPAMD8 (C3 and PZP like alpha-2-macroglobulin domain containing 8)
- VWDE (von Willebrand factor D and EGF domains)
- ATP8A1 (ATPase phospholipid transporting 8A1)
- SLC8A3 (solute carrier family 8 member A3)
- BMP7 (bone morphogenetic protein 7)
- ASPN (asporin)
- FGD6 (FYVE, RhoGEF and PH domain containing 6)
- GPM6A (glycoprotein M6A)
- CAMK1G (calcium/calmodulin dependent protein kinase IG)
- ADCY4 (adenylate cyclase 4)
- TMEM151B (transmembrane protein 151B)
- ZIC2 (Zic family zinc finger 2)
- WDR86 (WD repeat domain 86)
- KIF1A (kinesin family member 1A)
- FOXB1 (forkhead box B1)
- AFAP1L2 (actin filament associated protein 1 like 2)
- MMRN1 (multimerin 1)
- C1orf226 (chromosome 1 open reading frame 226)
- FZD10 (frizzled class receptor 10)
- C1QTNF4 (C1q and TNF related 4)
- FBN3 (fibrillin 3)
- PGM5 (phosphoglucomutase 5)
- REPS2 (RALBP1 associated Eps domain containing 2)
- ARHGAP20 (Rho GTPase activating protein 20)
- NKD1 (NKD inhibitor of Wnt signaling pathway 1)
- ISLR2 (immunoglobulin superfamily containing leucine rich repeat 2)
- GAD1 (glutamate decarboxylase 1)
- CYP1B1 (cytochrome P450 family 1 subfamily B member 1)
- MAB21L2 (mab-21 like 2)
- CPE (carboxypeptidase E)
- PGCKA1 (PDCD10 and GCKIII kinases associated 1)
- PHACTR3 (phosphatase and actin regulator 3)
- SELENOP (selenoprotein P)
- FMO1 (flavin containing dimethylaniline monoxygenase 1)
- SHISAL1 (shisa like 1)
- ST6GALNAC5 (ST6 N-acetylgalactosaminide alpha-2,6-sialyltransferase 5)
- SLC22A23 (solute carrier family 22 member 23)
- IGSF3 (immunoglobulin superfamily member 3)
- ZNF502 (zinc finger protein 502)
- LAMP5 (lysosome associated membrane protein 5)
- SEMA3B (semaphorin 3B)
- GRIN2B (glutamate ionotropic receptor NMDA type subunit 2B)
- SLC40A1 (solute carrier family 40 member 1)
- ADAM33 (ADAM metallopeptidase domain 33)
- DIRAS3 (DIRAS family GTPase 3)
- LGI4 (leucine rich repeat LGI family member 4)
- PDGFRA (platelet derived growth factor receptor alpha)
- ZIC3 (Zic family zinc finger 3)
- ITGB4 (integrin subunit beta 4)
- GFPT2 (glutamine--fructose-6-phosphate transaminase 2)
- FGFR2 (fibroblast growth factor receptor 2)
- MCTP2 (multiple C2 and transmembrane domain containing 2)

Decreased expression (100):
- PKIB (cAMP-dependent protein kinase inhibitor beta)
- ALDH1A3 (aldehyde dehydrogenase 1 family member A3)
- BDNF (brain derived neurotrophic factor)
- CD9 (CD9 molecule)
- GFRA2 (GDNF family receptor alpha 2)
- GRIK3 (glutamate ionotropic receptor kainate type subunit 3)
- ARFGEF3 (ARFGEF family member 3)
- DSC2 (desmocollin 2)
- DLX3 (distal-less homeobox 3)
- GABBR2 (gamma-aminobutyric acid type B receptor subunit 2)
- PRDM8 (PR/SET domain 8)
- IGFBP3 (insulin like growth factor binding protein 3)
- KCNA4 (potassium voltage-gated channel subfamily A member 4)
- BDKRB2 (bradykinin receptor B2)
- CDC42EP3 (CDC42 effector protein 3)
- PTGS1 (prostaglandin-endoperoxide synthase 1)
- SNTG1 (syntrophin gamma 1)
- SP6 (Sp6 transcription factor)
- ISM1 (isthmin 1)
- GRIA1 (glutamate ionotropic receptor AMPA type subunit 1)
- TUBA4A (tubulin alpha 4a)
- PALMD (palmdelphin)
- VAT1L (vesicle amine transport 1 like)
- GRIN3A (glutamate ionotropic receptor NMDA type subunit 3A)
- CHI3L1 (chitinase 3 like 1)
- VAV3 (vav guanine nucleotide exchange factor 3)
- COL9A1 (collagen type IX alpha 1 chain)
- MAFB (MAF bZIP transcription factor B)
- MTUS1 (microtubule associated scaffold protein 1)
- FGFBP2 (fibroblast growth factor binding protein 2)
- NEGR1 (neuronal growth regulator 1)
- QPCT (glutaminyl-peptide cyclotransferase)
- CNTN2 (contactin 2)
- GABRR1 (gamma-aminobutyric acid type A receptor subunit rho1)
- ANTXR2 (ANTXR cell adhesion molecule 2)
- ERRFI1 (ERBB receptor feedback inhibitor 1)
- IFI16 (interferon gamma inducible protein 16)
- TSHZ2 (teashirt zinc finger homeobox 2)
- NOL3 (nucleolar protein 3)
- PGF (placental growth factor)
- CADPS (calcium dependent secretion activator)
- SNED1 (sushi, nidogen and EGF like domains 1)
- ZNF662 (zinc finger protein 662)
- GBX1 (gastrulation brain homeobox 1)
- SLCO3A1 (solute carrier organic anion transporter family member 3A1)
- EDN3 (endothelin 3)
- HEPACAM (hepatic and glial cell adhesion molecule)
- AMH (anti-Mullerian hormone)
- GAB3 (GRB2 associated binding protein 3)
- CCDC85A (coiled-coil domain containing 85A)
- N4BP3 (NEDD4 binding protein 3)
- PHLDA3 (pleckstrin homology like domain family A member 3)
- RAB11FIP1 (RAB11 family interacting protein 1)
- PRKCH (protein kinase C eta)
- TBX1 (T-box transcription factor 1)
- MGP (matrix Gla protein)
- NTNG1 (netrin G1)
- RXRG (retinoid X receptor gamma)
- AKAP6 (A-kinase anchoring protein 6)
- PPP1R3C (protein phosphatase 1 regulatory subunit 3C)
- GSTM1 (glutathione S-transferase mu 1)
- COL5A3 (collagen type V alpha 3 chain)
- ACAN (aggrecan)
- ITGA10 (integrin subunit alpha 10)
- RBPJ (recombination signal binding protein for immunoglobulin kappa J region)
- NPAS1 (neuronal PAS domain protein 1)
- GSC (goosecoid homeobox)
- B3GAT2 (beta-1,3-glucuronyltransferase 2)
- GUCY1A2 (guanylate cyclase 1 soluble subunit alpha 2)
- ZNF486 (zinc finger protein 486)
- HIVEP3 (HIVEP zinc finger 3)
- SCARA3 (scavenger receptor class A member 3)
- NALF1 (NALCN channel auxiliary factor 1)
- TIMP1 (TIMP metallopeptidase inhibitor 1)
- GRIK4 (glutamate ionotropic receptor kainate type subunit 4)
- PRELP (proline and arginine rich end leucine rich repeat protein)
- TMT1B (thiol methyltransferase 1B)
- TNFAIP2 (TNF alpha induced protein 2)
- PTGES (prostaglandin E synthase)
- ALDH1A2 (aldehyde dehydrogenase 1 family member A2)
- KAZALD1 (Kazal type serine peptidase inhibitor domain 1)
- C11orf96 (chromosome 11 open reading frame 96)
- F2RL2 (coagulation factor II thrombin receptor like 2)
- TMEM158 (transmembrane protein 158)
- NPAS3 (neuronal PAS domain protein 3)
- IL17D (interleukin 17D)
- CAMK2N2 (calcium/calmodulin dependent protein kinase II inhibitor 2)
- LANCL3 (LanC like family member 3)
- DLK1 (delta like non-canonical Notch ligand 1)
- ABI3BP (ABI family member 3 binding protein)
- KCNIP2 (potassium voltage-gated channel interacting protein 2)
- CDC50B (cell division cycle 50 P4-ATPase accessory subunit B)
- MAMDC2 (MAM domain containing 2)
- CD1D (CD1d molecule)
- STEAP4 (STEAP4 metalloreductase)
- SYNDIG1 (synapse differentiation inducing 1)
- CSRP3 (cysteine and glycine rich protein 3)
- TMEM132E (transmembrane protein 132E)
- ELAPOR1 (endosome-lysosome associated apoptosis and autophagy regulator 1)
- OGFRL1 (opioid growth factor receptor like 1)
